Gene list: P2RY12 knockdown 96h PC3
Species: Homo sapiens
Database: Enrichr library L1000 Kinase and GPCR Perturbations
Set type: genes differentially expressed after knockdown, knockout, mutation or overexpression of the named gene
Resource: https://clue.io/

Up-regulated or higher (300):
ARF1, BABAM2, MASP1, CCS, MNT, HOXD9, SPINT1, ELF3, PNPO, CLDN16, CDH8, CCNB1IP1, DLG5, IFT122, ARNT, PGAM1, PIN4, CCDC106, ZNF324B, SORBS2, CFAP45, TLX2, TUBB4A, FEZF2, XYLT2,
DSN1, TSR1, ZCCHC14, HABP4, SCN8A, EP300, PRDM16, ARTN, PPCDC, RNF44, BTRC, PDE4D, SLC2A4, BRIX1, BCL3, KCMF1, NEK1, COX7A2L, ECHS1, FOLH1, NTSR1, AAK1, BZW2, AIRE, TBCE,
CHRNB2, UBAP1, RPS27, ETV1, CDKN2A, ARHGAP22, TULP4, ABCC9, HOXD1, IL12A, PPID, ODAD2, TXNIP, KLHL24, ZZEF1, CFAP74, NXF2, H2AX, TXNRD3, SLC48A1, SLC25A14, BMP2, RIF1, MAST4, HMGB3,
NSUN5, PAIP2B, MT3, CDK19, ADI1, TRAIP, KRT19P2, METTL2B, SH3BP2, CCDC93, ARSD, ZNF484, SLC30A9, CAPNS1, ST8SIA5, HOOK2, SMIM14, APC, PES1, MAT1A, LIPA, MICALL1, RGS12, CHRNA10, RPRD2,
LENEP, ZNF23, KRT24, NIPSNAP3B, APBB2, RRP15, TOB2, HARS2, HSD17B2, TEFM, SPAM1, H3C6, SETD2, TADA2A, ZNF225, OCEL1, PGCKA1, WDR5B, RRAGD, FAM168A, FIG4, ZNF337, CAD, ZNRF4, ZSCAN2,
RCVRN, RAP1GAP, DCAF16, GDF9, SFI1, POLR2A, FAM3A, GAS1, EAF2, AGBL2, SLC6A12, FMNL1, SETD4, PPP6R2, SPR, QTGAL, AMBP, FAM149A, NFIC, TNFRSF11B, CYP46A1, INTS6, MPRIP, CRYBB1, PDGFA,
THAP9, PIK3IP1, EPM2A, LINC01587, P2RY6, MED7, DSCC1, PRKCQ, KIR2DL1, PREPL, EFR3B, TDG, C1orf50, RBM42, ZNF74, RAD50, CDKN1B, PHEX, R3HDM1, GRB10, WIPF2, LOC283683, ZNF778, ZBED4, CCDC92,
VWA7, ERICH1, PYCR3, SCP2, ACAN, FAM174B, SEC14L3, NAA80, ZNF155, MEF2C, PLA2G1B, CCIN, MAGEB4, PRR5, TASOR2, SPRY1, CDK8, NUDCD3, DNAJC2, CIITA, B9D1, CCT8L2, YARS1, KIF1C, MRPS16,
RFX3, HYAL3, SLC50A1, XPNPEP3, PMPCB, LPIN1, FHIP2B, TOP2A, COPB2, PEX26, CCNA1, MECP2, UBTD1, OPRM1, NEK11, FOXJ2, KSR1, DRC3, SRI, SIRT3, AKTIP, CSTPP1, DRICH1, NCAPH2, ENOSF1,
PNP, DCLK1, RPAIN, GPR85, FAAP24, ACE2, PGM1, HMGXB4, SPATA1, IDS, OR11A1, GAD2, C1orf21, LOC440792, CDC45, CA8, HEXA, DHPS, ERCC3, NCOA4, DISC1, TFAP4, CHRM3, USP6, TSEN2,
TAAR3P, BORCS8, PNRC1, GRIA3, NUCLEOLIN, FAM20B, SLC1A2, LSM7, ERCC1, OR1G1, POU3F3, LOC729164, ENTREP2, AP1G1, SLC5A4, MRPS18B, ALAS1, MGC12488, PKDREJ, PARP3, NLGN4Y, CEBPB, USP22, IGLV3-19, HOXC13,
PLCB2, NUP155, TNXB, WDR37, MAPK3, ZNF688, ELOA, PHF14, GPR37, ABCA7, ZBBX, SLC4A4, KEAP1, PLA2G6, RRP8, ZNF227, UGDH, HCG4, ZNF350, RPIA, BEGAIN, KMO, MACROD1, NCS1, PCNA

Down-regulated or lower (300):
NR2E3, MTMR7, CA10, EYA3, USP1, CACNA1B, ZG16, DUS2, CDH20, GRIK4, TRMT44, KIR3DX1, CERNA1, ELOA2, COL4A1, TEX41, FOXI1, PYY, SCAND1, TTC22, SAP130, CYB561D2, DMC1, CLCNKB, ARPC2,
OTOF, EML4, TEX13A, TONSL, CABP2, FAM182B, TBL1Y, CASKIN2, GRPR, CDX1, SLC19A4P, RGS5, MIS12, ITSN2, BPESC1, NPBWR2, GNB5, PDE6D, VAX2, ATP10B, TSSK1B, COL2A1, EPHX3, LOC729799, PPP1R37,
FBXL12, B4GALT6, KLK15, SERPINA6, IL1RAPL1, CRH, ZFYVE16, KRTAP4-7, APOC4, RPS3, CCDC33, MEGF8, HROB, ADGRD2, NR2F6, FGF21, CSNK2B, TECPR2, TMEM208, SPAG7, LAIR2, PSMB2, SLC20A2, TAT, GJA8,
ADCK2, FBXW7, LOC400084, GNAQ, COL15A1, MRPL20, LOC100129648, ARHGEF4, PGP, EVA1B, VAC14, WNT7A, TRPC5, NECTIN1, IGHG1, OCLM, ADAMTS20, PAXBP1, RARS2, H2BC17, INPP5D, IPO8, KREMEN2, SKIL, LMAN2L,
BIRC5, KCNE2, CERS4, FAM13C, MAP3K2, RNH1, NPAS1, IL17A, UGT2B4, SHBG, HTR3B, GRIN2D, SLC2A2, CDC14A, COL8A1, MRTO4, NAA11, PSMC5, CFAP68, ADRA1B, NOX3, ARRB1, KRT20, ZNF157, SGPP1,
DCAF1, MAPRE2, OTUB2, CAMTA2, CYLC1, COL5A1, PAH, PPEF2, MSX2, CDK5RAP2, SEPTIN2, PTPRA, EPB41L1, EPB41, OR2W1, MAGEB3, SMC1A, CLDN14, REM1, BAG5, ACTR1B, DDX24, CAND1, SPAG16, DNAH6,
TMX2, DUX4L8, C13ORF41, TAS2R13, SLC17A5, ITGB5, ANKRD36, ATOSB, GIPR, FAM135A, ACTR2, NUP107, CATR1, HSPH1, KRTAP5-9, OPRD1, CCL16, MYH4, FLT4, DHX57, GJA9, AGPAT4, BORCS6, BPNT1, KCNA4,
RTP4, GP5, SLC25A42, RS1, RGR, LRRC37BP1, GH2, ABI2, MYH13, RO60, ADCY10, ZNF140, TNFRSF9, ZMYM6, KIR2DS1, JAK3, HLA-DPA1, SMG7-AS1, BMPR1A, AGTR1, SEMA6B, RAB11FIP3, NOVA1, COL4A3, PTPN14,
DAPK2, ADGRV1, TFDP3, SLC18A1, RUSC1, CEP170, C7, KCNQ4, MTERF4, AKIRIN2-AS1, FRAT1, AQP6, KXD1, CTSF, PAQR5, MCF2L2, TXNDC9, USP49, B3GALT4, DOCK3, IL4, STK16, ZBTB33, OR5I1, SUSD5,
SCN5A, LOC100093698, ITSN1, TRIM27, RHO, CLCA3P, KCNQ1DN, BUB1, MORC1, GNRHR, CAMK4, LAMB4, F2RL3, PAXIP1, BAIAP2L2, LOC399904, FSHR, ZNF674, FOXO3, POM121L9P, CDY1, RWDD2B, SAMD9, SPATA31C2, ELK1,
NUDT6, ZNF202, TG, SYCE1L, MYO1A, FAM110D, IFNA5, MICU1, ZXDB, AGBL3, KRT83, ALOXE3, LOC254896, NOL10, USP27X, RFPL1, TUBGCP4, IL37, EPB41L2, APOC2, ZNF80, KCNJ13, GPA33, TRAPPC3, GLRA3,
MIR622, HGFAC, PTPRJ, MROH9, SLC4A10, ETV5, RECQL5, KNL1, NUCB2, ART3, SCNN1D, ARMH3, MLL4, SPO11, ARK2N, PCDHGA11, ZNF516, KPLCE, SOX14, PCDHA10, BSCL2, CYP2C8, SOX12, TRIM15, SCN7A
